Organism: Homo sapiens
Source: Harmonizome dataset LINCS L1000 CMAP Signatures of Differentially Expressed Genes for Small Molecules
Set type: small molecule perturbation
Association: gene-small molecule associations by differential expression of gene following small molecule perturbation
Measurement: gene expression by L1000 assay

Increased expression (50):
- 1060P11.3
- AKR1C3 (aldo-keto reductase family 1 member C3)
- ASCL1 (achaete-scute family bHLH transcription factor 1)
- BAG3 (BAG cochaperone 3)
- BCL2 (BCL2 apoptosis regulator)
- CDK2AP2 (cyclin dependent kinase 2 associated protein 2)
- CRELD2 (CRELD disulfide isomerase 2)
- CSTA (cystatin A)
- DNAJB1 (DnaJ heat shock protein family (Hsp40) member B1)
- DNAJB9 (DnaJ heat shock protein family (Hsp40) member B9)
- FKBP11 (FKBP prolyl isomerase 11)
- HERPUD1 (homocysteine inducible ER protein with ubiquitin like domain 1)
- HSP90AB1 (heat shock protein 90 alpha family class B member 1)
- HSP90B1 (heat shock protein 90 beta family member 1)
- HSPA1A (heat shock protein family A (Hsp70) member 1A)
- HSPA5 (heat shock protein family A (Hsp70) member 5)
- HSPA6 (heat shock protein family A (Hsp70) member 6)
- HSPA8 (heat shock protein family A (Hsp70) member 8)
- HSPH1 (heat shock protein family H (Hsp110) member 1)
- IGHD (immunoglobulin heavy constant delta)
- IGHM (immunoglobulin heavy constant mu)
- IGKC (immunoglobulin kappa constant)
- IGKV1-5 (immunoglobulin kappa variable 1-5)
- IGKV3-20 (immunoglobulin kappa variable 3-20)
- IGKV4-1 (immunoglobulin kappa variable 4-1)
- IGL (immunoglobulin lambda locus)
- IGLJ3 (immunoglobulin lambda joining 3)
- IGLV2-23 (immunoglobulin lambda variable 2-23)
- IGLV3-19 (immunoglobulin lambda variable 3-19)
- IRF8 (interferon regulatory factor 8)
- IRS2 (insulin receptor substrate 2)
- JCHAIN (joining chain of multimeric IgA and IgM)
- JMJD6 (jumonji domain containing 6, arginine demethylase and lysine hydroxylase)
- KDM5D (lysine demethylase 5D)
- LOC100505650
- MAGEA3 (MAGE family member A3)
- MAGEA6 (MAGE family member A6)
- MANF (mesencephalic astrocyte derived neurotrophic factor)
- MAOB (monoamine oxidase B)
- MCL1 (MCL1 apoptosis regulator, BCL2 family member)
- MSMB (microseminoprotein beta)
- P4HB (prolyl 4-hydroxylase subunit beta)
- PPIB (peptidylprolyl isomerase B)
- PPOX (protoporphyrinogen oxidase)
- RETREG1 (reticulophagy regulator 1)
- RGS2 (regulator of G protein signaling 2)
- RPS4Y1 (ribosomal protein S4 Y-linked 1)
- TES (testin LIM domain protein)
- UAP1 (UDP-N-acetylglucosamine pyrophosphorylase 1)
- XBP1 (X-box binding protein 1)

Decreased expression (39):
- TGFBR2 (transforming growth factor beta receptor 2)
- HES1 (hes family bHLH transcription factor 1)
- CCND2 (cyclin D2)
- ATP5ME (ATP synthase membrane subunit e)
- CASP1 (caspase 1)
- KRAS (KRas proto-oncogene, GTPase)
- MATN2 (matrilin 2)
- GREM1 (gremlin 1, DAN family BMP antagonist)
- FABP5 (fatty acid binding protein 5)
- TCL1A (TCL1 family AKT coactivator A)
- STUB1 (STIP1 homology and U-box containing protein 1)
- S100A11 (S100 calcium binding protein A11)
- PNPLA4 (patatin like domain 4, phospholipase and triacylglycerol lipase)
- CRABP2 (cellular retinoic acid binding protein 2)
- SCNN1A (sodium channel epithelial 1 subunit alpha)
- ARL4C (ARF like GTPase 4C)
- SNAI2 (snail family transcriptional repressor 2)
- TMEM158 (transmembrane protein 158)
- ACAA2 (acetyl-CoA acyltransferase 2)
- KRT15 (keratin 15)
- PXDN (peroxidasin)
- F2RL1 (F2R like trypsin receptor 1)
- MXRA5 (matrix remodeling associated 5)
- BGN (biglycan)
- ADGRG2 (adhesion G protein-coupled receptor G2)
- ADD3 (adducin 3)
- PSD3 (pleckstrin and Sec7 domain containing 3)
- CPE (carboxypeptidase E)
- MMP9 (matrix metallopeptidase 9)
- LEF1 (lymphoid enhancer binding factor 1)
- CD9 (CD9 molecule)
- VCAN (versican)
- MAFB (MAF bZIP transcription factor B)
- CCN3 (cellular communication network factor 3)
- EMP1 (epithelial membrane protein 1)
- CCN1 (cellular communication network factor 1)
- VPREB3 (V-set pre-B cell surrogate light chain 3)
- POSTN (periostin)
- XIST (X inactive specific transcript)

Set: BRD-A19500257_geldanamycin_BT20_3_h_0.37_um
